Set: Dobutamine-43 mg/kg in Saline-Rat-Heart-3d
Species: Rattus norvegicus
Database: Enrichr library DrugMatrix
Set type: genes differentially expressed in rat or human cells and tissues after a compound
Resource: https://ntp.niehs.nih.gov/drugmatrix/

Up-regulated or higher (306):
Nlgn2 Tnni3k Enc1 Fasn Adamtsl4 Stard10 Tgfb3 Zfp36 Mllt6 Eln Sln Pecr Tmem43 Fgl2 Rpl23 Bsg Vwf Ccdc80 Taldo1 Tsen34 Akt1 Itm2c Fcna Nipsnap1 Slc2a4
Auh Pnpla2 Amhr2 Cd63 Cdc5l Rps15 Acly Isg20l1 Retsat Pkp2 Tpt1 Gnb1 Smad5 Gem Ucp1 Ptgr1 Actn2 Mfap5 Hand1 Pmp22 Dennd5a Lhfpl6 Cryab Scmh1 Flna
St3gal5 Capn15 Csrp1 Pts Cbfb Sert1 Fabp4 C1qb Tacr1 Pklr Zfp36l2 Atf3 Myadm Clpp Lrp1 Bnip3l Tpm4 P2rx2 Grp Cidea Dusp2 Kcnt1 Uso1 Arl5a Mmp2
Hspb6 Lmcd1 Bach1 Ywhag Acta2 Jam2 Grn Slc4a3 Fhl1 Plec Bkgd Camta2 Irf7 S100a4 Wls Ehd4 Jchain Col14a1 Rpl32 Rps20 Nudt4 Lyz2 Ccdc47 Glycam1 Chst10
Kank1 Ccn2 Dapk1 Cyp1b1 Abra Ptgis Trak2 Ctsd Tns1 Gpx3 Anxa5 Mbtps1 Ypel3 Lgals3bp Mgat3 Gda Eif5 Agpat2 Vim Tsc22d1 Pdlim3 LOC120101643 Anxa1 Nptxr Prpf6
Igfbp5 Gsta2 Glod5 Itgb1bp2 Rps19 Dcn RT1-Da Tnni3 Gpnmb Htra1 Rps10 Tmbim6 Xirp1 Pcsk7 Hspa8 Fez2 Sdcbp Mfge8 Sertad1 Tmem38a Jun Abcc1 Atp5mc1 Ppp2r5c Hspa5
Timp2 Smpd1 Anp32e Pcna RGD1561181 Rxrg Wbp2 Ngdn Lman2l Foxa3 Cox6a2 Khk Klf9 Gfpt2 Ybx1 Sfrp2 Atp5mc2 Kars1 Pla2g5 Hspg2 Tln1 Ptpn7 Katnbl1 Eif5b-ps1 Depp1
Vmp1 Usp2 Ccr5 Xpo7 Nexn Wdr83os Aoc3 Ifngr1 Rps3a Apoe Ccl2 Pttg1ip Stat3 Ltbp4 Tuba1b Man2c1 Map2k5 Plat Lgals1 Irf2bpl Lgals3 Araf Pabir1 Txnip Sik1
Pld2 Arhgdib Clic5 Rraga Dynll1 Mrps18b Thbs4 Tppp3 Acta1 Tpm2 Adora3 Lamp1 Abi3bp Kcna2 Tagln Rack1 Mag Agpat1 Sdhd Akt2 Serping1 Dkk3 G6pd Adamts1 Stard7
Irf9 Tubb4b Mgp Stip1 Selenop Alas1 Serp1 Brd2 Herpud1 Psmc2 Gpat4 Degs1 Ggh Ldhb Sytl2 Slpi Egr1 Lsp1 P4hb Lcp1 Dgat2 Ghdc Src Gnao1 Atp1b1
Mgst1 Rnf10 Pgam1 Clk4 Clu Fxyd2 Dennd2b Reck Kmt2b Popdc2 Slk Tob2 Bgn Tnfrsf12a P2rx5 Hmga2 Obscn Cyp1a1 Cxcl1 Banf1 Csrp3 Atp5mc3 Rrad Dram2 Nedd4
Ctsh Rps6 Ncln Faap24 Dot1l Ccn3 Abcc3 Rarres2 Ppp4r3a Myh11 Inmt Glrx3 Cnn1 Csde1 Inhbe Per1 Bag3 Aifm1 Rpl39 Exosc4 Hipk1 Cox7b Cebpd Rbbp7 Rpl12
Lmod2 Srsf5 Btg2 C1qc Plac8 Furin

Down-regulated or lower (294):
Cs, Mlip, Atp5mf, Uqcrc2, Irx4, Sdhb, Ppif, Cycs, Cmbl, Casq1, S100a16, Uqcrh, Tmem65, Calm2, Iqsec2, Acadvl, Myl3, Mrpl42, Snw1, Acot13, Selenow, Ttc19, Timm23, Pxdn, Asic3,
Sypl1, Echdc2, Chkb, Btbd1, Htra3, Vdac3, Acadl, Vps29, Apln, Laptm4b, Plk2, Tmem256, Dnpep, Col4a1, Nme2, Mrpl32, Mrpl16, Ca14, Psenen, Smap2, Ndufb5, Vegfa, Mlycd, Ndufs2, Rgs5,
Ctla2a, Snrpb, Acaa2, Rnpep, Ugp2, Qki, Rbis, Fth1, Akr1b1, Mrps14, Chpt1, Me3, Mtch2, Clns1a, Rab5if, Scn7a, Mdh2, Cd36, Hsbp1, Echs1, Ndufs7, Phb2, Cstb, Eif2s1, Kcnj8,
Ndufa5, Stmn1, Ankmy2, Ndufa3, Timm17a, Cul3, Pdk1, Popdc1, Coq7, Memo1, H1f0, Aqp7, Acadm, Shmt2, Slc48a1, Thap3, Rps8, Slc4a1ap, Tspan12, Ldhal1, Gbe1, Ciao2b, Ndufb11, Atp5po, Micos10,
Trappc13, Psma4, Mfn2, Fbh1, Slc38a2, Mtx2, Arf5, Timm10, Churc1, Zeb1, Plaa, Mrpl11, Lamtor1, Mrpl21, Zc3h15-ps3, Hp, Ppp1r14c, Fos, Paqr6, Pdss2, Nit1, Pgk1, Ptcd3, Actr10, Rpl6,
Arl8b, Emc10, Mmp15, Lage3, Acat1, Ndufv2, Akap17a, Msl3, Prph, Sparcl1, Cox8b, Gfm1, Dlat, Ltap1, Zfand6, Ccnd2, Tcf4, Kdelr1, Cavin1, Arl2bp, Doc2g, Hspe1, Atp5f1c, Mrps16, Tle5,
Psma5, Snrnp27, Kmt5a, Rab11a, Alkbh3, Nap1l4, Macrod1, Trim72, Sptbn1, Hdip1, Pxmp2, Hprt1, Ldaf1, Fhl2, Kgd4, Nnt, Ehd2, Sh2b1, Adprhl1, Dusp3, Bckdhb, Cxxc5, Coq3, Mrps30, Ptgr2,
Tmod3, Psme1, Gipc2, Wsb2, Zfx, Efnb3, Smyd2, Tefm, Tmem126a, Slc25a3, Gzf1, Ddit4l, Acads, Mrpl45, Cpt1b, Ube2g2, Gpc1, Ppfibp1, Sod2, Ube2b, Rbpms2, Nrep, Zfp330, Bfar, Egln1,
Hadh, Cfap20, Psma6, Lias, Tagln2, Ndufb8, Ola1, Itga7, Mrps7, Aldh6a1, Adsl, Ppa1, Atp5pb, Ccdc141, Pacc1, Rps11, Mrps24, Immt, Mrps35, Cav1, Vdac2, Ldha, Ankrd13c, Eif2s2, Ap1s2,
Ndufb7, Ttc1, Hadhb, Psma1, Crat, Cd74, Fam162a, Bola3, Tfrc, Eif2s3, Usp28, Inpp5a, Cops9, Ppp2ca, Cpt2, Cisd1, Ybx3, Yipf5, Apoo, LOC690109, Dhrs11, Uqcc2, Penk, Swi5, Bzw2,
Slc25a20, Clpx, Marcks, Tmem14c, Dnajc15, Mrps23, Lsm5, Clybl, Pofut2, Sox18, Mavs, Lynx1, Timm21, Mcrip2, Atp5f1a, Hk1, Plpp7, Eci3, Tmem82, Isca1, Ccng1, Kiaa1191, C1qbp, Dmac1, Ptpn11,
Ube2j2, Tmem11, Rtl8a, Cox5a, Tceal8, Babam2, Sparc, Schip1, Agrn, Hbs1l, Grpel1, Rangrf, Gtf2h5, Mrpl9, Mrpl28, Rcan2, Spink8, Mrps12, Crym
